# Diammonium Glycyrrhizinate_LS 180

Organism: Homo sapiens
Source: Harmonizome dataset Tahoe Therapeutics Tahoe 100M Perturbation Atlas
Set type: drug perturbation
Association: gene-drug perturbation associations by differential expression of gene following drug perturbation
Measurement: gene expression by RNA-seq

Diammonium Glycyrrhizinate perturbation in LS 180 cell line (Tahoe Therapeutics)

Increased expression (100):
RPL23 RPS12 TMSB10 RPS3 RPL11 EEF2 RPL26 RPL3 NDRG1 LDHA FTL RACK1 RPS19 RPL9 B2M RPL36 RPL18 RPL37A HSP90AB1 SOX9 RPL12 TPI1 MT2A RPS17 RPL21
MKNK2 RPL7 KLF6 SLC2A1 RPL17-C18orf32 ISG15 AREG HNRNPH1 RPL13A RPS4X LOC112694756 RPL31 UQCRB RPL30 RPL37 RPL4 HSPA8 SLC25A5 CSDE1 LOC102724023 PPP1R15A RPS15A EPCAM CLDN4 TUBB4B
YBX1 RPS27 TNFRSF21 RPS2 S100P NACA CSNK1A1 KDELR1 QSOX1 FOS EREG RPL27 EEF1G FOSB NPM1 RPS26 TXNIP TPM3 FAT1 ZFP36 PNN TRIB1 ENO2 SERINC1 HSP90AA1
BRD2 OCIAD2 HLA-A UBA52 CALM1 FLNA CD46 EIF4G2 ZFP36L1 GPBP1 MCL1 GPX4 STT3B EEF1D LURAP1L OASL IFIT1 YWHAH PGK1 UQCRQ ARLN DUSP4 PTPRF SLC25A3 GAREM1

Decreased expression (100):
NPSR1, CD55, AGAP1, TPT1, GMDS, NALF1, GPHN, ANXA2, ALCAM, ATP1B1, HSP90B1, GREB1L, ANTXR2, RPS6, S100A6, ITGA6, PABPC1, SLC12A2, GRIN2B, PPARG, FRMD5, ACTG1, GCC2, PRSS3, PATJ,
MUC5AC, TPM4, SLC7A11, FLNB, ITPR2, JMJD1C, HSPD1, CEMIP, PDE4D, PTPRK, IMMP2L, DIAPH2, APBB2, SAMD5, RAB10, FERMT1, MAML3, ERC2, FHIT, NFIA, CCSER1, KRT8, SMYD3, S100A10, TNS4,
FAF1, PSD3, BCAT1, CCND1, RNF217, LPP, AGR2, KPNB1, EHBP1, GTF2IRD1, BPTF, SH3D19, DLGAP1, MYO1E, NF1, CDC42BPA, DEK, SLCO1B3, MSI2, PTK2, LRRFIP1, GBE1, RREB1, CANX, FUT8,
ROCK2, SLC35F3, BIRC6, MED13, ARID1B, SBF2, RPS25, PITPNC1, MECOM, ABHD2, CUX1, HNRNPU, FOXP1, TBC1D5, RAD51B, PTMA, PTPRR, EIF4G3, NAALADL2, TBL1XR1, FOXO1, ASPH, SMARCC1, PARP4, MAP4
